# GPR87 knockdown 96h MCF7

Organism: Homo sapiens
Source: Enrichr library L1000 Kinase and GPCR Perturbations
Set type: genes differentially expressed after knockdown, knockout, mutation or overexpression of the named gene
Resource: https://clue.io/

Up-regulated or higher (300):
GABRB2, ABHD10, RAB40A, CDK10, PRY, KIF25, MC2R, SSX3, GPR32, LPA, JAK3, CDC42EP1, WNT2B, FETUB, KRT38, ADCY6, ARHGAP28, PTPRB, DDX17, APEX2, RNF186, GDF5, KCNJ5, USH2A, CAAP1,
ENTREP2, OR3A1, SLC5A7, E4F1, GATA3, GRK2, HEXA, SLC1A7, PMVK, RUSC2, NBR2, KLHL28, COLGALT2, SH2B2, NPY6RP, OVOL2, PRPSAP2, ALX4, GMDS, UQCC1, THRA, GJA8, OR51E2, TRIP11, EPS15L1,
ALDH8A1, PIGP, EXTL1, PTTG1IP, POU2F3, HUWE1, SETD4, LRIT1, UCHL5, TMEM9B, ZC4H2, CREM, UBQLN3, MAN2C1, MC3R, MGAT4C, HMGA2, BMP8B, CABP5, AGRP, DHX29, GPATCH8, HDAC11, CKB, OTUD7B,
FRMD1, ADARB2, ADRB3, CCDC57, CASS4, B3GALT1, CFAP74, WNK1, ASIC3, ZNF839, IRF8, TUB, ARHGAP4, SBNO2, LST1, PCDHA2, MRNIP, ADORA1, CRYBB2, ZNF696, TAAR3P, DPH5, PRDM8, SQOR, RLN2,
SFI1, RABGGTA, NR1H2, RTCA, CC2D2B, PPP1R37, PLEKHG3, CTPS2, PDE1C, DKFZP434A062, CHST5, ZNF79, C22orf31, ZNF235, RPS12, TRIM45, MFGE8, DFFB, DRD2, ALDOC, ARFGAP3, GPSM3, PRKCSH, VWA7, RCVRN,
FBXO24, RAD17, TNR, ENY2, WNT6, PDIA2, APOC3, CPM, PRKCD, TSFM, MAML3, TSKS, ALPK1, FGF20, KLHL35, MAML1, WFS1, ADCY1, CDKL5, BPY2, DCAF1, ZNF41, KCNK15, LRRC3, MMP24,
APOE, BTK, CBFA2T2, SULT1C2, OR2B6, RPS18, TBX5, PPCS, MMP28, HTR4, ERN1, DBP, PPP1R2C, ZNF280B, GOLGA1, RPGRIP1, RREB1, CCT8, APOBR, SRPX2, GAS8-AS1, CCT8L2, POLL, RPL21, IKZF1,
PSMD5, MAU2, FLNB, MIER2, HNRNPA0, LATS1, NPY, FAM120A, MKRN2, RPL23A, NDUFB6, NMBR, TAS2R7, NCR1, WBP1L, LOC100507164, BMP8A, TAF1C, IFNW1, RDH16, FGF17, RPL7A, BFSP2, IL11RA, USE1,
EVI5, DOK3, UNC5C, HYAL4, MGAT5, B4GALNT1, MTNR1A, SACK1E, ESPN, FKBP14, UNC119, WWP2, RPL41, AIRE, HOXA2, DTWD1, PLPPR3, CCAR2, NECAB3, SLC44A1, SPAG4, IL9, ZNF446, HAP1, CHRNA4,
RPS19, ATXN8OS, PLA2G6, DRD5, EFNA2, RBMXL2, MAPKAPK5-AS1, SSX7, GPR173, SPPL2B, SLC19A4P, SHBG, GCKR, FGF22, NDST1, RAB27A, EHBP1, ABITRAM, PLCB2, KRT19P2, ADAMTS13, TAX1BP1, EFR3B, TTC1, PROZ,
MAPK4, OR1F2P, NDOR1, NGLY1, VAMP4, KCNQ3, RPL27, PCDHA9, RPL32, MTHFD2L, PIGO, CHMP5, TEX28, MAPK8IP3, IL2, AGTR1, NCKIPSD, KCNS1, RBM28, P2RX6, RARS1, MAGEB3, TBCD, MYCNOS, DGCR11,
LRCH1, CEP164, RPH3AL, TBC1D12, ZNRF4, OR10C1, MEF2C, BNIP3, LPAL2, ZC3H7B, ASMT, PLCH1, GABRQ, APOL5, RPS10, QTMAN, APH1B, C5AR2, OSBPL7, SLC39A6, APOO, PRLR, MED14, RAB40AL, KDM5A

Down-regulated or lower (300):
ACHE, ACOT7, ACTN3, ADAM11, ADCY3, ADGRL4, AGFG1, AGFG2, AGL, AKAP5, AKT3, ANKMY1, ANKRD2, API5, ARHGEF7, ARPP19, ATXN7L1, AVP, BCL7B, BLCAP, BMP7, BMPR1A, BMPR2, C10orf88, C2CD5,
CA5B, CACNA1S, CACNB3, CAMKMT, CAPN11, CARD10, CBS, CBX5, CCDC198, CCL22, CCNF, CD8B, CDC25A, CDC6, CDH20, CDIPT, CDK4, CDK5R2, CEACAM21, CEP85, CHKA, CIAO2B, CLDN15, CLIC4, CLSTN3,
CNOT4, COX16, CRHR2, CRMP1, CSN2, CSNK1G1, CSNK1G2, CWF19L1, CYCS, DEF8, DEFB4A, DIO3, DNASE1, DNMT3L, DVL3, E2F2, EFNA5, EGLN2, EIF2AK1, EIF4EBP2, EIF4G2, EIF5, ELK4, EMD, EMP1,
ENSA, EPHX3, EPOR, ERBB3, FAM186A, FASTKD4, FGFR1, FHL5, FOLR3, FOSL1, FSD1, GDF15, GLE1, GMCL1, GMPPB, GNA11, GNAS, GNG3, GORASP1, GPATCH4, GPR157, GPR176, GRM1, GSN-AS1, GSTP1,
GTF2IRD1, GUCY2D, H2AC15, H2BC6, H3C1, HIGD1B, HIGD2A, HIPK3, HLA-DQB2, HLA-DRB4, HMGB1, HMGCS1, HNF4A, HRH3, HSD17B14, ICMT, IFNA10, IFNGR2, IGF2R, IGHG1, IGLV6-57, ILF3, ILK, IQCE, ITGB5,
IVNS1ABP, KALRN, KAT2A, KAT7, KCNB1, KDELR2, KHDC1L, KHK, KIF20B, KIF2C, KLHL21, KYAT1, LARGE1, LDLR, LHX5, LIMD1, LIMK1, LINC00574, LMTK2, LOC100129648, LPAR2, LRAT, LRRC41, LYPLA2, LYPLA2P1,
MACF1, MAFK, MAP1A, MBOAT7, MCM4, MDH1, MEOX1, MME, MOBP, MON2, MOSPD3, MSLN, MTMR3, MTNR1B, MYH8, MYL3, MYLK3, MYO5A, NAGPA, NAV2, NCK1, NCOA3, NEFL, NOD2, NPAT,
NPEPL1, NRBP1, NRF1, NRL, NRP1, NSD1, NUP153, NUP155, OIP5, OSBP, PAN2, PANK2, PCDH8, PCDHGB5, PIK3R4, PKMYT1, PKNOX1, PLEKHJ1, PLXDC1, POLDIP3, PPEF1, PPP6R1, PPT2, PRKACA, PRKCA,
PRRC2B, PSMB2, PSMD7, PTAFR, PTGES, PTPN11, PTPN12, PXN, PYCR1, RAD51B, RAD9A, RAP2B, RAPSN, RASA4, RBBP9, RBM15B, RBM4, RBMX2, RBP3, RC3H2, RCAN3, RCE1, RFC5, RIF1, RNF122,
RPS15A, RPS24, RPS27, RPS28, RPS29, RYR1, SAFB, SCARA3, SCN2B, SKP2, SLC16A4, SLC35B1, SLC35C1, SLC39A9, SLC5A6, SLC9A3, SLC9D1, SMAGP, SNCG, SNX16, SOSTDC1, SPTBN2, SQSTM1, SRR, SRSF1,
STAT2, STK25, STOML1, SULT4A1, TACSTD2, TBCB, TCEA2, TFAM, TGIF2, TM2D3, TMEM151B, TMEM185B, TMEM39B, TMPRSS5, TNNT3, TP53AIP1, TRIM9, TRIP10, TRPC1, TSPAN1, TSSK1B, TUBA3C, TUBB6, TUBD1, TUT7,
UBE2D1, UBE2J1, UBE4B, UNC119B, UPK1A, USP9Y, VPS26A, VPS35L, VPS54, WASHC5, WDCP, YIPF4, YJU2, YY2, ZDHHC13, ZFP69B, ZKSCAN1, ZNF202, ZNF266, ZNF273, ZNF334, ZNF667, ZNHIT1, ZPR1P1, ZWILCH
